# CPC014 HA1E 6H-bl-009-10.0

Organism: Homo sapiens
Source: Enrichr library LINCS L1000 Chem Pert
Set type: genes differentially expressed after treatment with a drug or compound
Resource: https://clue.io/

Up-regulated or higher (115):
NPDC1, NQO2, GNG5, GABBR2, STK39, DNMT1, FERMT2, ZP2, ALDH3A1, ADGRL4, NTRK2, CAPN10, ADAP1, ADA, POLR1HASP, KRT10, NCR3, NBR1, DCAF6, TMEM230, BOP1, ATP2B3, EMX1, GZMA, PSMB8,
B4GALT1, IKBKB, ATF5, CYP3A7, BBS4, ZNF84, UGCG, CCR9, PLEKHH3, EDA, MTMR7, EIF1AX, MEIS3P1, EPAS1, MAP2K2, RIMS2, ENDOU, EDNRB, DUSP26, UGGT1, AASS, CROCCP3, KIF2C, CASC3, ARHGEF18,
GM2A, COL19A1, ZRSR2, BHMT, VIPAS39, DLGAP4, ESR1, HTT, PAK4, ABI2, PRDM16, CYB5B, H2BC8, CAPG, XK, PPP1R14B, CRIM1, ZPBP, ASAP3, HLA-DRA, NPHP4, LOC440434, AP3S2, KLF9, CDC14B,
ACTG1, SFRP1, CUL5, CTSB, PTK2B, CDK10, LGALS8, PSMB1, ZNF839, KCNQ1, ZNHIT1, HTRA2, AFM, ALDH7A1, LOC440792, RUVBL1, ECD, EPHA3, ALG12, SYT11, GPER1, GYPA, ZNF787, ZNRF4, EIF2B3,
LOC1720, ADAR, FFAR2, ASCL1, SYT1, FASTKD5, CXCL5, AGL, ENPP1, CTRL, ZNF93, BRCA1, APMAP, EFCAB11, DDR2

Down-regulated or lower (74):
AAGAB, ACKR4, ACOX1, ADCK2, ADGRB1, ADH5, AKAP9, ALDOB, ALX4, ARID5B, ARL2BP, ASGR2, ATP6V0E1, ATXN2L, BAHD1, BCAR3, BCKDK, BECN1, BTF3P11, CALM1, CCNC, CCR2, CD55, CDKN1A, CEP72,
CMPK1, COX7C, CPA2, CPNE3, CRCT1, CRELD1, CXXC1, CYP1A1, DCTN1, DHX29, DNAL4, EHD1, FLJ11292, GNAT1, GP2, GRIA3, H4C3, HADHA, HBS1L, HLA-DRA, HMBS, HSPH1, IGFBP1, IGFBP2, IGHM,
LAMB4, MELK, MYO1F, NPAS2, NPM3, OLFML2B, OPRM1, PDIA6, PPIB, PREPL, PTGER4, PYY, RAP1GAP, RB1, RNF19A, RREB1, SLC26A1, SLC27A3, TBL1Y, TMT1A, UBR7, ZNF318, ZNF821, ZNF862
